# LJP006 BT20 24H-QL-XII-47-0.12

Organism: Homo sapiens
Source: Enrichr library LINCS L1000 Chem Pert
Set type: genes differentially expressed after treatment with a drug or compound
Resource: https://clue.io/

Up-regulated or higher (172):
CCND2, SERPINE2, PUM3, DCLK1, TUFT1, KRT6A, ACKR1, TUBB2A, CDKN1A, RRP15, MAFF, SIK3, MICAL2, KRT81, SQSTM1, MFHAS1, AZGP1, PALLD, BMP2, DLK1, KRT1, CSNK1E, PTX3, SFN, MEF2C,
RRAS2, CXADR, RPS4Y1, TIMM9, JUN, SPRR1B, CHI3L1, SPAG9, SLC43A3, EIF1, TNFRSF12A, MAP1B, XK, NEFL, IL1R2, RAD23B, NT5E, TBX3, IER3, LGALS3, MAFG, YIPF6, PHLDA1, KRT16, PTP4A1,
DUSP14, DUSP1, TMEM158, G0S2, NAMPT, IFRD1, FOXG1, PPIG, CDA, CTNNAL1, SDC4, THBS4, H1-0, SPRY2, SNCA, CD24, PFDN2, EIF2S1, BPI, ANK3, ARAP2, BTG3, CA1, SLC35F2, IGF2BP2,
RETREG1, KLF4, ATF4, GABPB1, ITGA6, EIF5B, SOX9, SERPINB2, GMFB, TSPAN7, NEFM, AREG, NIBAN1, DKK1, CEACAM8, CCN1, MCOLN1, CXCL8, NKX3-1, UPP1, DDX21, SRP72, LTF, GDF15, TOMM20,
KRT17, FJX1, HMOX1, SNAI2, FOSL1, EGFR, IL11, GADD45A, SLC38A1, IRS2, KLF7, EIF5, COL6A2, KDM3A, SAT1, F2RL1, MAN2A1, DDX10, RND3, SLC7A1, KDM5D, PRPF4, SLC3A2, ATF3, ZC3H15,
ARG1, CELF2, LOC388796, DNAJC6, PLPP3, PTHLH, ODC1, CDCP1, GEM, MMP3, PLAUR, NPTX2, DDX3Y, CHST2, CXCL14, KCNK1, MMP8, RORA, UTP14A, CEBPG, FGF13, DHRS7, ZNF451, LIF, KRT6B,
MYC, EIF1AY, CD44, DUSP6, DDIT3, RBM34, CD55, VEGFC, ZNF91, PRRC2C, TM4SF1, QPCT, TIMP3, COL15A1, HBEGF, GPRC5A, KRT14, IL13RA2, EMP1, TAF1D, NEDD4L, SAMD4A

Down-regulated or lower (141):
- ABAT (4-aminobutyrate aminotransferase)
- ABCD3 (ATP binding cassette subfamily D member 3)
- ADA (adenosine deaminase)
- ADAM10 (ADAM metallopeptidase domain 10)
- ADIRF (adipogenesis regulatory factor)
- AGR2 (anterior gradient 2, protein disulphide isomerase family member)
- AGRN (agrin)
- AKR7A2 (aldo-keto reductase family 7 member A2)
- ALCAM (activated leukocyte cell adhesion molecule)
- ALDH5A1 (aldehyde dehydrogenase 5 family member A1)
- APLP2 (amyloid beta precursor like protein 2)
- APOL1 (apolipoprotein L1)
- ATP2A3 (ATPase sarcoplasmic/endoplasmic reticulum Ca2+ transporting 3)
- AURKA (aurora kinase A)
- BCHE (butyrylcholinesterase)
- BDH2 (3-hydroxybutyrate dehydrogenase 2)
- BIRC5 (baculoviral IAP repeat containing 5)
- BST2 (bone marrow stromal cell antigen 2)
- CALD1 (caldesmon 1)
- CAMK2G (calcium/calmodulin dependent protein kinase II gamma)
- CAPN1 (calpain 1)
- CCNG1 (cyclin G1)
- CDC20 (cell division cycle 20)
- CDC25B (cell division cycle 25B)
- CDH6 (cadherin 6)
- CELSR2 (cadherin EGF LAG seven-pass G-type receptor 2)
- CLIC3 (CLIC family member 3)
- COL11A1 (collagen type XI alpha 1 chain)
- CTSD (cathepsin D)
- CX3CR1 (C-X3-C motif chemokine receptor 1)
- CYB5A (cytochrome b5 type A)
- CYBA (cytochrome b-245 alpha chain)
- CYP3A5 (cytochrome P450 family 3 subfamily A member 5)
- CYP4B1 (cytochrome P450 family 4 subfamily B member 1)
- DAG1 (dystroglycan 1)
- DAPK1 (death associated protein kinase 1)
- DBI (diazepam binding inhibitor, acyl-CoA binding protein)
- DDIT4 (DNA damage inducible transcript 4)
- DHCR24 (24-dehydrocholesterol reductase)
- DLGAP5 (DLG associated protein 5)
- DTX4 (deltex E3 ubiquitin ligase 4)
- EFCAB14 (EF-hand calcium binding domain 14)
- ELF3 (E74 like ETS transcription factor 3)
- EMP2 (epithelial membrane protein 2)
- ERAP2 (endoplasmic reticulum aminopeptidase 2)
- ERMP1 (endoplasmic reticulum metallopeptidase 1)
- GALNT1 (polypeptide N-acetylgalactosaminyltransferase 1)
- GAS1 (growth arrest specific 1)
- GM2A (ganglioside GM2 activator)
- GOLGA8H (golgin A8 family member H)
- GPD1L (glycerol-3-phosphate dehydrogenase 1 like)
- GREB1 (growth regulating estrogen receptor binding 1)
- GRN (granulin precursor)
- HIBCH (3-hydroxyisobutyryl-CoA hydrolase)
- HLTF (helicase like transcription factor)
- HMGN3 (high mobility group nucleosomal binding domain 3)
- HS3ST1 (heparan sulfate-glucosamine 3-sulfotransferase 1)
- HSD17B11 (hydroxysteroid 17-beta dehydrogenase 11)
- HSPB1 (heat shock protein family B (small) member 1)
- ICMT (isoprenylcysteine carboxyl methyltransferase)
- IDH1 (isocitrate dehydrogenase (NADP(+)) 1)
- IL13RA1 (interleukin 13 receptor subunit alpha 1)
- ISYNA1 (inositol-3-phosphate synthase 1)
- KIF20A (kinesin family member 20A)
- KRT13 (keratin 13)
- KRT19 (keratin 19)
- KRT4 (keratin 4)
- LAMA5 (laminin subunit alpha 5)
- LIG1 (DNA ligase 1)
- LIPA (lipase A, lysosomal acid type)
- LY6E (lymphocyte antigen 6 family member E)
- MAOA (monoamine oxidase A)
- MATN2 (matrilin 2)
- MBOAT7 (membrane bound acylglycerophosphatidylinositol O-acyltransferase MBOAT7)
- MEIS1 (Meis homeobox 1)
- MEIS2 (Meis homeobox 2)
- MGP (matrix Gla protein)
- MYCBP (MYC binding protein)
- MYOF (myoferlin)
- NEK2 (NIMA related kinase 2)
- NPR3 (natriuretic peptide receptor 3)
- NR2F1 (nuclear receptor subfamily 2 group F member 1)
- NR2F2 (nuclear receptor subfamily 2 group F member 2)
- NR2F6 (nuclear receptor subfamily 2 group F member 6)
- OPN3 (opsin 3)
- PAK4 (p21 (RAC1) activated kinase 4)
- PAPSS2 (3'-phosphoadenosine 5'-phosphosulfate synthase 2)
- PBX1 (PBX homeobox 1)
- PCCB (propionyl-CoA carboxylase subunit beta)
- PDCD4 (programmed cell death 4)
- PEG10 (paternally expressed 10)
- PGAM1 (phosphoglycerate mutase 1)
- PHGDH (phosphoglycerate dehydrogenase)
- PIK3C2B (phosphatidylinositol-4-phosphate 3-kinase catalytic subunit type 2 beta)
- PIR (pirin)
- PLAAT4 (phospholipase A and acyltransferase 4)
- PLAC8 (placenta associated 8)
- PLK1 (polo like kinase 1)
- PLOD1 (procollagen-lysine,2-oxoglutarate 5-dioxygenase 1)
- PPP1R3C (protein phosphatase 1 regulatory subunit 3C)
- PRKAR2B (protein kinase cAMP-dependent type II regulatory subunit beta)
- PRKCD (protein kinase C delta)
- PRMT2 (protein arginine methyltransferase 2)
- PRUNE2 (prune homolog 2 with BCH domain)
- PSCA (prostate stem cell antigen)
- PSMB8 (proteasome 20S subunit beta 8)
- PSMB9 (proteasome 20S subunit beta 9)
- PSME1 (proteasome activator subunit 1)
- PSRC1 (proline and serine rich coiled-coil 1)
- PTGER4 (prostaglandin E receptor 4)
- PTTG1 (PTTG1 regulator of sister chromatid separation, securin)
- PXDN (peroxidasin)
- RARRES1 (retinoic acid receptor responder 1)
- S100A8 (S100 calcium binding protein A8)
- S100A9 (S100 calcium binding protein A9)
- SCD (stearoyl-CoA desaturase)
- SCNN1A (sodium channel epithelial 1 subunit alpha)
- SCPEP1 (serine carboxypeptidase 1)
- SEL1L3 (SEL1L family member 3)
- SKP2 (S-phase kinase associated protein 2)
- SLC35E2B (solute carrier family 35 member E2B)
- SNN (stannin)
- SORL1 (sortilin related receptor 1)
- SQLE (squalene epoxidase)
- SRGN (serglycin)
- TARP (TCR gamma alternate reading frame protein)
- TFPI (tissue factor pathway inhibitor)
- TKT (transketolase)
- TMEM47 (transmembrane protein 47)
- TMEM97 (transmembrane protein 97)
- TMT1A (thiol methyltransferase 1A)
- TNFSF10 (TNF superfamily member 10)
- TP53 (tumor protein p53)
- TPGS2 (tubulin polyglutamylase complex subunit 2)
- TRIM22 (tripartite motif containing 22)
- TSC22D3 (TSC22 domain family member 3)
- TSPAN12 (tetraspanin 12)
- TUBB (tubulin beta class I)
- UBE2J1 (ubiquitin conjugating enzyme E2 J1)
- UPK3B (uroplakin 3B)
- WFS1 (wolframin ER transmembrane glycoprotein)
